# CPC013 HT29 6H-BRD-K35638681-10.0

Organism: Homo sapiens
Source: Enrichr library LINCS L1000 Chem Pert
Set type: genes differentially expressed after treatment with a drug or compound
Resource: https://clue.io/

Up-regulated or higher (25):
ABL1, ADH5, BATF, CA12, CARMIL1, CBFA2T2, CCDC144A, CDC40, COQ8A, DSG2, EPN2, FAM149B1, FBLN2, FRS3, HLA-B, HPRT1, KDM5B, MNAT1, NAXD, NFKBIA, NHLRC2, NOTCH1, PLS1, PRKAG2, SDHAF3

Down-regulated or lower (4):
ANO2, AURKA, DNASE1L2, VPS26C
